BANF1
Homo sapiens, Harmonizome dataset CM4AI KOLF21J CRISPRi Gene Perturbation Atlas

barrier to autointegration factor 1. The protein encoded by this gene was first identified by its ability to protect retroviruses from intramolecular integration and therefore promote intermolecular integration into the host cell genome. The protein forms a homodimer which localizes to both the nucleus and cytoplasm and is specifically associated with chromosomes during mitosis. This protein binds to double stranded DNA in a non-specific manner and also binds to LEM-domain containing proteins of the nuclear envelope. This protein is thought to facilitate nuclear reassembly by binding with both DNA and inner nuclear membrane proteins and thereby recruit chromatin to the nuclear periphery. Alternative splicing results in multiple transcript variants encoding the same protein.[provided by RefSeq, Jan 2009] (NCBI Entrez Gene Database, 8815)

Set type: gene perturbation
Association: gene-gene perturbation associations by differential expression of gene A following perturbation of gene B
Measurement: gene expression by RNA-seq

Increased expression (198):
CD33, PTGER1, CNTN6, CLEC4A, IRX3, ABCC11, PLB1, TUBB1, CATSPER3, CRYGN, C4orf17, MYL7, H2BW2, PRSS36, FAM107A, AGTR1, SLX1A, F5, MUC6, ZFP57, PRODH2, SSTR1, IL22RA2, IGFL3, HMGCLL1,
ADGRE3, PDE6C, LY86, CD6, SLFN11, TNFSF15, HBA1, LYNX1, LRRC63, COPZ2, FSCN2, ATF7, PTGER4, YIPF7, REN, MFAP4, DIRAS2, RSPO3, KCNE2, GFAP, FETUB, FAM90A1, HAS1, TAS2R5, ABCA9,
ABO, IMPG1, DOK7, PDC, MLN, KRT80, FRG2C, LDB3, GBP3, OTOA, VSIR, CFAP100, CHCT1, CLEC20A, HOATZ, SPMAP2, GATA4, ROPN1, ARHGDIB, ZNF98, FPR1, FPR2, MAGEB3, VSX2, CKM,
ANXA10, MSX1, SCRT2, HAPLN2, TPTE, CREB3L3, CCR8, C9, OPN4, LRRC73, LOC124906892, ATOH8, SLC36A3, C2CD4A, CD5L, CAMK2B, AQP7, C11orf91, BTNL3, EFCAB3, KCNA6, RFX4, GAGE10, KCNK9, TMEM132E,
PCDHGB4, DUSP26, DBX2, CARD6, POTEI, ANKFN1, WNT7A, ART1, PHOX2A, NLRP14, CCDC170, NPM2, KCNA4, FAIM2, EFCAB12, SLC38A3, OR5B2, OR4D2, PRSS38, TPTE2, GDPD4, GPR37L1, HERC5, KLK11, MMP3,
DUOXA1, RNF148, PCDHGA11, SETD3, SERPINB2, FXYD3, R3HDML, LPA, SPNS3, PPP1R3C, TAS2R46, ANXA1, LRRC31, OIT3, ACOT12, DDX53, MPL, CHRNB2, APOL3, ASAH2, MYOZ2, PRKCB, GSDMA, G2E3, NFYC,
PYCR3, PAM16, SLC24A5, CTSL, ACSL5, PTPRG, NHP2, PNISR, MESP2, AURKAIP1, RPLP0, KCNA7, PHYH, HSD11B1, PLEKHG4B, NSMF, STYXL1, MEGF8, INPP4B, MRPL51, EIF4A3, NPHP3, CMTM3, TRIAP1, ATL2,
PARD6G, ZNF318, DENND2A, LMNB1, FDXR, FBXO22, TGIF1, PTPRE, CCDC191, KPTN, SLC18B1, YJU2B, SAMD1, B4GALT4, PER3, CHST10, PJA1, ADAMTS6, TMEM220, LTB4R, CFAP251, IRF2BPL, FAM20B

Decreased expression (108):
OXSM CCL28 MADCAM1 NEURL2 ATP2B1 CRY1 TTC21A GJA4 ASPG CA9 TMEM200C POP5 ODAD4 ZBTB20 CARMIL3 ZNF526 SYT6 XIRP2 PELI1 REEP1 FADS3 ERVMER34-1 HS1BP3 FICD CA3
CACNG2 DGAT1 DENND2B SMARCAL1 RAB24 UBE2U FBLN7 FCRL5 KCNE1 ASB14 TMEM100 KCND1 HSPB6 CXCL14 RASD2 NPAP1 TSSK6 ACE2 SPAM1 UGT1A8 ECEL1 COL15A1 GPR149 TMEM86A CPM
P2RX7 GP1BA NACA2 CLIC5 DNAH12 RAD9B PSD4 WAS DNAH2 SCIN NPIPA2 GNRHR PRLR ZNF57 CASTOR1 CHRNA3 PPAN H2AC13 ARHGAP31 ARMH4 WWC1 FAM114A1 MBD2 MAFF APOBEC3G
ATG9B GARIN1B CAPN15 P3H3 GRM2 LRRC3 BTN3A2 MMRN2 TRABD2A MYO1H TSNAX LANCL2 PTP4A2 CALR ACIN1 ELMO2 COPS7A ANKHD1 TRIM58 LBR GSG1L KBTBD11 LHCGR FSTL4 FJX1
DYRK1B USP11 GIPC2 CCDC69 NAA20 STK38 ADGRL4 BPGM
